Organism: Homo sapiens
Source: Enrichr library LINCS L1000 Chem Pert
Set type: genes differentially expressed after treatment with a drug or compound
Resource: https://clue.io/

Up-regulated or higher (75):
- ABCE1 (ATP binding cassette subfamily E member 1)
- ACOX1 (acyl-CoA oxidase 1)
- ADCY2 (adenylate cyclase 2)
- ADSL (adenylosuccinate lyase)
- AKIRIN2-AS1
- AKR1A1 (aldo-keto reductase family 1 member A1)
- ANKRA2 (ankyrin repeat family A member 2)
- ANKRD10 (ankyrin repeat domain 10)
- ANKRD12 (ankyrin repeat domain 12)
- APEH (acylaminoacyl-peptide hydrolase)
- ARHGAP19 (Rho GTPase activating protein 19)
- ARHGAP22 (Rho GTPase activating protein 22)
- ARHGAP25 (Rho GTPase activating protein 25)
- ARHGAP35 (Rho GTPase activating protein 35)
- ASAP3 (ArfGAP with SH3 domain, ankyrin repeat and PH domain 3)
- ATP2A3 (ATPase sarcoplasmic/endoplasmic reticulum Ca2+ transporting 3)
- ATXN10 (ataxin 10)
- ATXN2L (ataxin 2 like)
- BBS7 (Bardet-Biedl syndrome 7)
- BBX (BBX high mobility group box domain containing)
- C5orf22 (chromosome 5 open reading frame 22)
- CACNB2 (calcium voltage-gated channel auxiliary subunit beta 2)
- CAPN10 (calpain 10)
- CARMIL1 (capping protein regulator and myosin 1 linker 1)
- CASKIN2 (CASK interacting protein 2)
- CASP10 (caspase 10)
- CBFA2T2 (CBFA2/RUNX1 partner transcriptional co-repressor 2)
- CCL25 (C-C motif chemokine ligand 25)
- CCR9 (C-C motif chemokine receptor 9)
- CD81 (CD81 molecule)
- CDC27 (cell division cycle 27)
- CDH3 (cadherin 3)
- CDHR1 (cadherin related family member 1)
- CEP350 (centrosomal protein 350)
- CHD8 (chromodomain helicase DNA binding protein 8)
- CLCN7 (Cl-/H+ antiporter 7)
- CLN3 (CLN3 lysosomal/endosomal transmembrane protein, battenin)
- CLN8 (CLN8 transmembrane ER and ERGIC protein)
- CSN1S1 (casein alpha s1)
- DNAJB5 (DnaJ heat shock protein family (Hsp40) member B5)
- ECD (ecdysoneless cell cycle regulator)
- EMC7 (ER membrane protein complex subunit 7)
- EP300 (EP300 lysine acetyltransferase)
- ERLIN1 (ER lipid raft associated 1)
- FBXL6 (F-box and leucine rich repeat protein 6)
- FBXO9 (F-box protein 9)
- FERMT2 (FERM domain containing kindlin 2)
- GRID2 (glutamate ionotropic receptor delta type subunit 2)
- IFNGR1 (interferon gamma receptor 1)
- IGFALS (insulin like growth factor binding protein acid labile subunit)
- IL17RC (interleukin 17 receptor C)
- INHBE (inhibin subunit beta E)
- IPO7 (importin 7)
- KCTD12 (potassium channel tetramerization domain containing 12)
- KLK13 (kallikrein related peptidase 13)
- LAP3 (leucine aminopeptidase 3)
- LILRA6 (leukocyte immunoglobulin like receptor A6)
- LOXL3 (lysyl oxidase like 3)
- MAIP1 (matrix AAA peptidase interacting protein 1)
- MTCL1 (microtubule crosslinking factor 1)
- MTMR7 (myotubularin related protein 7)
- NMT1 (N-myristoyltransferase 1)
- NPAS2 (neuronal PAS domain protein 2)
- PHKB (phosphorylase kinase regulatory subunit beta)
- PLSCR1 (phospholipid scramblase 1)
- POU5F1P4 (POU class 5 homeobox 1 pseudogene 4)
- RAB15 (RAB15, member RAS oncogene family)
- SLC27A3 (solute carrier family 27 member 3)
- SLC5A6 (solute carrier family 5 member 6)
- TAF6 (TATA-box binding protein associated factor 6)
- TERF2IP (TERF2 interacting protein)
- UBQLN2 (ubiquilin 2)
- UTP14A (UTP14A small subunit processome component)
- UTP25 (UTP25 small subunit processome component)
- ZRSR2 (zinc finger CCCH-type, RNA binding motif and serine/arginine rich 2)

Down-regulated or lower (45):
AAK1, ADRA1A, ALDH6A1, APBA1, ATP2B2, ATP6V1F, ATRAID, BAHD1, BLNK, BLOC1S1, CDV3, CNOT4, COL4A3, CTNND1, CUL9, DDX17, DNAI2, DNTTIP2, DOCK6, DPY19L2P2, DUSP7, DYNC1LI2, DYNLT3, EIF4B, GART,
HESX1, HEY1, IDUA, IL15, IPO9, ITGA2, KAZALD1, KRT4, MACF1, MTF2, PPP1R7, RAB11FIP2, RBFOX1, RECK, SLC14A2, SLC25A46, STX1A, UBE2L6, UBE3C, VAMP2

Set: CPC006 SW480 6H-BRD-K19295594-11.1
